Set: CPC014 NPC 24H-hy-11004-10.0
Species: Homo sapiens
Database: Enrichr library LINCS L1000 Chem Pert
Set type: genes differentially expressed after treatment with a drug or compound
Resource: https://clue.io/

Up-regulated or higher (55):
POLG2, ISL1, CREB3L1, COL19A1, PIGB, CLOCK, CACNB2, OASL, ASIP, DECR2, APLNR, ATG9A, CYP4F8, APBB2, CIB2, HOMER2, TRIM13, ANKRA2, NPHS2, AOX1, ANGEL2, H2BC8, CCND2, APLP1, CRYZ,
AMZ2, CORO1A, ARID4B, CDC45, LAP3, LRPAP1, CTSE, ASRGL1, RNMT, LDB3, AKR1C3, ABCC8, NPHP4, GLI2, SLC29A1, EPHA3, GJD2, STK10, EDAR, CACNG4, ATG4A, ACO2, CCDC25, CHRNA4, LGALS4,
NRXN2, BCLAF1, P4HA2, NUP133, CDC42

Down-regulated or lower (56):
GABBR1, EIF5A, GOLGB1, TEDC2, DDX4, HBB, DBI, FAM153A, CLEC7A, GTF3C2, FAM149B1, CDKN2D, CASP1, AMACR, STAMBP, ATP2B3, FOLH1, ATP6V1D, BHLHE40, ZXDB, CD7, PAFAH1B3, ALX3, HDAC6, B9D2,
PCLAF, PDIA6, IL1B, APEH, CHI3L1, CYP2A7, PSPH, ZWILCH, EPN1, ZNF148, BBIP1, MBD1, EPM2AIP1, AKIRIN2-AS1, ABCE1, ACTG1, GHRHR, ARHGAP33, ZXDC, ATP6V0A2, MRPS2, GINS2, DCUN1D4, ZWINT, ARHGAP25,
FAM114A2, AKT1, CA4, TGFBR2, DNAH3, HFE
